ARNTL KO MOUSE GSE27079 CREEDSID GENE 2710
Mus musculus, Enrichr library TF Perturbations Followed by Expression

Study: GSE27079
Set type: genes differentially expressed after knockdown, knockout, mutation or overexpression of the named gene
Resource: http://www.ncbi.nlm.nih.gov/geo/

Up-regulated or higher (179):
H4c16, Mlkl, H4c1, Pglyrp4, H3c3, Chn2, H2bc3, Melk, H19, Ube2c, Acta2, H4c2, Amotl2, Prxl2a, Osgin1, Proser2, Fah, H2bc7, Rab40b, Zc3h12c, Ly6e, Adgrg7, H2ac7, H3c10, Kif22,
Defb1, Plekhb2, Ttc9, Bub1, Rtp4, Aldh1l1, Tuba8, Chst12, H2bc18, Cdo1, Depdc7, Fhl3, Rgs2, Esr1, Ldlrad3, Hpgd, Nusap1, Nqo1, Fjx1, Cry1, Cdca3, Mgmt, Gabrr3, Cenpw, Sowahc,
Sp110, Asf1b, S1pr3, Dusp6, Spc24, H2bc13, Npas2, Hdhd3, Vldlr, Jun, Mmp14, Alad, Dpysl3, Igkc, Nlrp10, H3c11, Hddc3, Gsdmc, Atp6v1g3, HIST2H4A, Lgals9, Shcbp1, Abhd12b, Timp2, H4c4,
Tex38, H2bc9, H4c3, Cpe, Hs3st6, Gpha2, Marcks, Leprotl1, Igfbp2, Sparc, Tex15, Pygl, Zmat4, Tlcd4, Pcbd1, Got1, Olfml2a, Aurkb, Hmgcs2, H3c8, Thbd, Nbl1, Gnb5, Pdgfc, H1f1,
C1qtnf1, Eeig1, H2ac21, Irx4, Rassf6, Pla2g7, Rerg, Cxcl14, Tmem98, Cdk1, Esco2, Acp5, Ccna2, Rorc, Spon2, Pxdc1, Adgrf5, Ccl20, Nuf2, Iqgap3, Abcg2, Acadl, Rrm2, Adam8, Dtx4,
Igf2bp2, Otulin, Crip1, Trpc4, Tnfrsf21, Rdh12, Fn1, Pbk, Agpat3, Dipk1a, Tnfrsf12a, H4c8, Cdca5, Mcam, H4c6, Col6a1, Thy1, Impa2, Slc38a4, Spc25, Gdpd3, Cdca8, Mthfd2, Tmsb10, Tspo,
Grk3, Plxnd1, Cdc42ep3, Ptgs2, H4c11, Birc5, Enpp6, Muc15, H4c9, Plk1, Rigi, Lgals3bp, Ubash3b, Kif2c, H3c2, H1f5, Rras2, Mgst3, Ica1, Nfil3, Il18r1, Mastl, Epgn, H2bc14, Serinc2,
Mmp3, Hbegf, Cth, Nek7

Down-regulated or lower (215):
Cdc14b, Stard5, Per3, Mboat2, Npr3, Mir421, Npy1r, Col10a1, Snora33, Itpkb, Aldh4a1, Snora30, CYP2G1P, Snord34, Zgrf1, Arrb1, Snora69, Irf4, Krt23, Rsad1, Bhlhe41, Gem, Soat1, Ciart, Kctd4,
Cd7, Snora52, Trat1, Srgap1, Gas5, Insyn2a, Homer2, Tspan8, Ctss, Slc16a7, Ell3, Orm1, Laptm5, Mtx3, Dkkl1, Cd52, Agmo, MIR365A, Serpina12, Rufy2, Malat1, MIR103A2, Trpm3, Ankrd61, Krt79,
Mthfd1l, Mir23a, Nkg7, Ly6g6c, Mir140, Iffo2, Ptprc, Snord57, Slc25a27, Bhlhe40, Crct1, Mir205, Pram1, Alox5, Lce1c, Wfdc5, Fxyd5, ADH1A, Rps13, Itk, Pnisr, Trgv2, Hexa, Orc1, Ints6l,
Map3k12, Hpgds, Slc43a1, Klk12, Cd53, Ackr2, Tmem253, Snora28, Pten, Col12a1, Nr2f6, Klf12, Dbp, Cd207, Crabp2, Alox12, Mss51, Spaca6, Per2, Fam171b, Tmod4, Snord33, Slf1, Pla2g4f, Lrrtm2,
Slco3a1, Rab11fip4, Cdc25b, Gnao1, Cst6, Arsi, Fa2h, Ngfr, Rab6b, Ccdc80, Rhebl1, Hells, Fcer1g, Klrd1, Loricrin, Mapre2, Xcl1, Flg2, Sdr9c7, Ctsw, Mir23b, Hal, Aadacl2, Zbtb20, Snord87,
Lcp1, Sdr16c5, Erich5, Clmn, Sytl2, Stx19, Ankrd12, Cd3d, Mir186, RNU7-1, Pp2d1, Prss48, Adgrf2, Prdm9, Snord47, P2rx2, Sncg, Dnase1l3, Msantd2, Cxcr6, Nr1d2, Il15, Ifnk, Slc16a4, Cdsn,
Gsdma, Csf1r, Usp37, Slc6a6, Snord53, Il18, Cd3e, Nemp2, Snca, Scnn1a, Runx3, Klk7, Snord49b, Spink5, SNORA3A, Lonrf1, Crnde, Tshz2, Snord35a, Naaladl2, Mtmr11, Scarna8, Mir27a, Dsc1, Coro1a,
Aloxe3, Itgae, Mir9-1, Sprr4, Cd96, Alas2, Lrrn3, Lce1b, Snrpf, Abca5, Amy1, Arg1, Slc7a2, Cd74, Snora41, Tef, Igfbp5, Mir27b, Cd2, Bpgm, Mir24-1, Gpr155, Taf1d, Scai, Nr1d1,
Kcnj13, Cd3g, Kprp, Dgkz, Gnrh1, Camkv, Chek1, Vim, Ivl, Usp53, Lsp1, Snord22, Camkk1, Gpr21, Snord37
